Organism: Homo sapiens
Source: Harmonizome dataset CMAP Signatures of Differentially Expressed Genes for Small Molecules
Set type: small molecule perturbation
Association: gene-small molecule associations by differential expression of gene following small molecule perturbation
Measurement: gene expression by microarray

Increased expression (98):
- VAX2 (ventral anterior homeobox 2)
- MAP3K8 (mitogen-activated protein kinase kinase kinase 8)
- CDH8 (cadherin 8)
- PROX1 (prospero homeobox 1)
- PKD2L2 (polycystin 2 like 2, transient receptor potential cation channel)
- KRT17 (keratin 17)
- DEPP1 (DEPP autophagy regulator 1)
- ZNF391 (zinc finger protein 391)
- KCNJ5 (potassium inwardly rectifying channel subfamily J member 5)
- TET3 (tet methylcytosine dioxygenase 3)
- OAS1 (2'-5'-oligoadenylate synthetase 1)
- TPPP (tubulin polymerization promoting protein)
- CNGB3 (cyclic nucleotide gated channel subunit beta 3)
- CHAT (choline O-acetyltransferase)
- IL11 (interleukin 11)
- B3GNT4 (UDP-GlcNAc:betaGal beta-1,3-N-acetylglucosaminyltransferase 4)
- ADRA1A (adrenoceptor alpha 1A)
- PTBP3 (polypyrimidine tract binding protein 3)
- SOX30 (SRY-box transcription factor 30)
- STX7 (syntaxin 7)
- CD72 (CD72 molecule)
- HUS1 (HUS1 checkpoint clamp component)
- SNCG (synuclein gamma)
- LEF1 (lymphoid enhancer binding factor 1)
- PARP8 (poly(ADP-ribose) polymerase family member 8)
- PPP1R2C (PPP1R2 family member C)
- KRTAP9-9 (keratin associated protein 9-9)
- CEBPE (CCAAT enhancer binding protein epsilon)
- ARTN (artemin)
- CACYBP (calcyclin binding protein)
- SSTR2 (somatostatin receptor 2)
- ARAP1 (ArfGAP with RhoGAP domain, ankyrin repeat and PH domain 1)
- GGA3 (golgi associated, gamma adaptin ear containing, ARF binding protein 3)
- KLF4 (KLF transcription factor 4)
- PVR (PVR cell adhesion molecule)
- SMAD3 (SMAD family member 3)
- TRIM15 (tripartite motif containing 15)
- ZNF37BP (zinc finger protein 37B, pseudogene)
- PATZ1 (POZ/BTB and AT hook containing zinc finger 1)
- MYCL (MYCL proto-oncogene, bHLH transcription factor)
- ROR2 (ROR family WNT receptor 2)
- FER1L4 (fer-1 like family member 4 (pseudogene))
- TIMP4 (TIMP metallopeptidase inhibitor 4)
- MORN1 (MORN repeat containing 1)
- ATAD5 (ATPase family AAA domain containing 5)
- BBC3 (BCL2 binding component 3)
- PRDM2 (PR/SET domain 2)
- TRIM29 (tripartite motif containing 29)
- NEK1 (NIMA related kinase 1)
- CACNG4 (calcium voltage-gated channel auxiliary subunit gamma 4)
- SUGP1 (SURP and G-patch domain containing 1)
- SOSTDC1 (sclerostin domain containing 1)
- COL14A1 (collagen type XIV alpha 1 chain)
- E2F4 (E2F transcription factor 4)
- GOLGA2 (golgin A2)
- ADH1B (alcohol dehydrogenase 1B (class I), beta polypeptide)
- MGAT5 (alpha-1,6-mannosylglycoprotein 6-beta-N-acetylglucosaminyltransferase)
- RFXAP (regulatory factor X associated protein)
- MTAP (methylthioadenosine phosphorylase)
- AKAP5 (A-kinase anchoring protein 5)
- CDH5 (cadherin 5)
- PSMB1 (proteasome 20S subunit beta 1)
- BACH2 (BACH transcriptional regulator 2)
- CADM4 (cell adhesion molecule 4)
- ARK2N (arkadia (RNF111) N-terminal like PKA signaling regulator 2N)
- RANBP1 (RAN binding protein 1)
- PTGIR (prostaglandin I2 receptor)
- ACVR1B (activin A receptor type 1B)
- DBNDD1 (dysbindin domain containing 1)
- MXD4 (MAX dimerization protein 4)
- SLC7A8 (solute carrier family 7 member 8)
- PPP1R16B (protein phosphatase 1 regulatory subunit 16B)
- CHRNA3 (cholinergic receptor nicotinic alpha 3 subunit)
- SRGAP3 (SLIT-ROBO Rho GTPase activating protein 3)
- WSB1 (WD repeat and SOCS box containing 1)
- PCDH1 (protocadherin 1)
- SP110 (SP110 nuclear body protein)
- GJC2 (gap junction protein gamma 2)
- TYMS (thymidylate synthetase)
- DGKE (diacylglycerol kinase epsilon)
- IL6ST (interleukin 6 cytokine family signal transducer)
- SPTBN5 (spectrin beta, non-erythrocytic 5)
- HOXD9 (homeobox D9)
- SEMA3F (semaphorin 3F)
- HSPG2 (heparan sulfate proteoglycan 2)
- PHKG1 (phosphorylase kinase catalytic subunit gamma 1)
- CFAP410 (cilia and flagella associated protein 410)
- ONECUT2 (one cut homeobox 2)
- NCLN (nicalin)
- CST4 (cystatin S)
- CPA2 (carboxypeptidase A2)
- SVIL (supervillin)
- TMPRSS4 (transmembrane serine protease 4)
- TXNRD3 (thioredoxin reductase 3)
- CD96 (CD96 molecule)
- PLPPR4 (phospholipid phosphatase related 4)
- CD6 (CD6 molecule)
- CXCR4 (C-X-C motif chemokine receptor 4)

Decreased expression (98):
- ADAM23 (ADAM metallopeptidase domain 23)
- ADGRG2 (adhesion G protein-coupled receptor G2)
- ANOS1 (anosmin 1)
- ANP32A-IT1 (ANP32A intronic transcript 1)
- APH1B (aph-1B gamma-secretase subunit)
- ARL14 (ARF like GTPase 14)
- C1RL (complement C1r subcomponent like)
- CASP5 (caspase 5)
- CCDC198 (coiled-coil domain containing 198)
- CD101 (CD101 molecule)
- CD79A (CD79a molecule)
- CEL (carboxyl ester lipase)
- CFAP45 (cilia and flagella associated protein 45)
- CGREF1 (cell growth regulator with EF-hand domain 1)
- CLCN6 (Cl-/H+ antiporter 6)
- CNN1 (calponin 1)
- CPNE7 (copine 7)
- CPZ (carboxypeptidase Z)
- CRISPLD2 (cysteine rich secretory protein LCCL domain containing 2)
- CTSF (cathepsin F)
- CYSLTR1 (cysteinyl leukotriene receptor 1)
- DSPP (dentin sialophosphoprotein)
- EDC4 (enhancer of mRNA decapping 4)
- ELOVL4 (ELOVL fatty acid elongase 4)
- EYA4 (EYA transcriptional coactivator and phosphatase 4)
- FKBP10 (FKBP prolyl isomerase 10)
- GABRA2 (gamma-aminobutyric acid type A receptor subunit alpha2)
- GALT (galactose-1-phosphate uridylyltransferase)
- GPR27 (G protein-coupled receptor 27)
- GUCY1B2 (guanylate cyclase 1 soluble subunit beta 2 (pseudogene))
- H2AC14 (H2A clustered histone 14)
- H2AC18 (H2A clustered histone 18)
- H2AJ (H2A.J histone)
- HDAC7 (histone deacetylase 7)
- HIVEP1 (HIVEP zinc finger 1)
- HOXA4 (homeobox A4)
- HOXA7 (homeobox A7)
- IFT140 (intraflagellar transport 140)
- IFT54 (intraflagellar transport 54)
- IL17RB (interleukin 17 receptor B)
- IL20RA (interleukin 20 receptor subunit alpha)
- ING4 (inhibitor of growth family member 4)
- KDM8 (lysine demethylase 8 (putative))
- KLHL25 (kelch like family member 25)
- KRT33A (keratin 33A)
- LOC202181
- LOC730101 (uncharacterized LOC730101)
- LRP3 (LDL receptor related protein 3)
- LRRK1 (leucine rich repeat kinase 1)
- LYPLA2P1 (LYPLA2 pseudogene 1)
- MAGEF1 (MAGE family member F1)
- MATCAP2 (microtubule associated tyrosine carboxypeptidase 2)
- MICAL1 (microtubule associated monooxygenase, calponin and LIM domain containing 1)
- MPP3 (MAGUK p55 scaffold protein 3)
- MRPL41 (mitochondrial ribosomal protein L41)
- MUC3B (mucin 3B, cell surface associated)
- MYOZ3 (myozenin 3)
- NFIX (nuclear factor I X)
- NME5 (NME/NM23 family member 5)
- NOL10 (nucleolar protein 10)
- NOL12 (nucleolar protein 12)
- NRTN (neurturin)
- P3H4 (prolyl 3-hydroxylase family member 4 (inactive))
- PACS1 (phosphofurin acidic cluster sorting protein 1)
- PAK3 (p21 (RAC1) activated kinase 3)
- PCDH12 (protocadherin 12)
- PEG3 (paternally expressed 3)
- PELP1 (proline, glutamate and leucine rich protein 1)
- PLEKHF1 (pleckstrin homology and FYVE domain containing 1)
- PMCHL1 (pro-melanin concentrating hormone like 1 (pseudogene))
- POLH (DNA polymerase eta)
- POMT2 (protein O-mannosyltransferase 2)
- PRB3 (proline rich protein BstNI subfamily 3)
- R3HCC1L (R3H domain and coiled-coil containing 1 like)
- RELB (RELB proto-oncogene, NF-kB subunit)
- RFNG (RFNG O-fucosylpeptide 3-beta-N-acetylglucosaminyltransferase)
- RIGI (RNA sensor RIG-I)
- RPP25 (ribonuclease P/MRP subunit p25)
- RWDD2A (RWD domain containing 2A)
- SIRT2 (sirtuin 2)
- SKI (SKI proto-oncogene)
- SLC4A3 (solute carrier family 4 member 3)
- SLC9A2 (solute carrier family 9 member A2)
- SMPD2 (sphingomyelin phosphodiesterase 2)
- SOBP (sine oculis binding protein homolog)
- SPIDR (scaffold protein involved in DNA repair)
- SPINK1 (serine peptidase inhibitor Kazal type 1)
- STAB2 (stabilin 2)
- STAG3 (STAG3 cohesin complex component)
- SYNGR3 (synaptogyrin 3)
- UAP1L1 (UDP-N-acetylglucosamine pyrophosphorylase 1 like 1)
- XRCC3 (X-ray repair cross complementing 3)
- ZNF350 (zinc finger protein 350)
- ZNF428 (zinc finger protein 428)
- ZNF446 (zinc finger protein 446)
- ZNF623 (zinc finger protein 623)
- ZNF768 (zinc finger protein 768)
- ZNF804A (zinc finger protein 804A)

Gene set: flurbiprofen-4674
